# BRD-K67506692_EI-263_A375_6.0_h_10.0_um

Organism: Homo sapiens
Source: Harmonizome dataset LINCS L1000 CMAP Signatures of Differentially Expressed Genes for Small Molecules
Set type: small molecule perturbation
Association: gene-small molecule associations by differential expression of gene following small molecule perturbation
Measurement: gene expression by L1000 assay

Increased expression (54):
- 1060P11.3
- ARG1 (arginase 1)
- ATF3 (activating transcription factor 3)
- CCN1 (cellular communication network factor 1)
- CHI3L1 (chitinase 3 like 1)
- CHI3L2 (chitinase 3 like 2)
- CHIC2 (cysteine rich hydrophobic domain 2)
- COBL (cordon-bleu WH2 repeat protein)
- CTSE (cathepsin E)
- CYP1A1 (cytochrome P450 family 1 subfamily A member 1)
- CYP1B1 (cytochrome P450 family 1 subfamily B member 1)
- CYTL1 (cytokine like 1)
- DUSP6 (dual specificity phosphatase 6)
- EFNB2 (ephrin B2)
- EGR1 (early growth response 1)
- EGR2 (early growth response 2)
- EGR3 (early growth response 3)
- FMO2 (flavin containing dimethylaniline monoxygenase 2)
- FOLR1 (folate receptor alpha)
- FOS (Fos proto-oncogene, AP-1 transcription factor subunit)
- FOSB (FosB proto-oncogene, AP-1 transcription factor subunit)
- GEM (GTP binding protein overexpressed in skeletal muscle)
- GPX3 (glutathione peroxidase 3)
- HAL (histidine ammonia-lyase)
- HES1 (hes family bHLH transcription factor 1)
- HMOX1 (heme oxygenase 1)
- HOPX (HOP homeobox)
- HP (haptoglobin)
- IER2 (immediate early response 2)
- IER3 (immediate early response 3)
- IGFBP3 (insulin like growth factor binding protein 3)
- JUN (Jun proto-oncogene, AP-1 transcription factor subunit)
- JUNB (JunB proto-oncogene, AP-1 transcription factor subunit)
- KAT6A (lysine acetyltransferase 6A)
- KAT6B (lysine acetyltransferase 6B)
- KCTD5 (potassium channel tetramerization domain containing 5)
- KLF6 (KLF transcription factor 6)
- LIF (LIF interleukin 6 family cytokine)
- LTF (lactotransferrin)
- MAGEA3 (MAGE family member A3)
- MYC (MYC proto-oncogene, bHLH transcription factor)
- NFIB (nuclear factor I B)
- NOTCH2NLA (notch 2 N-terminal like A)
- NPR3 (natriuretic peptide receptor 3)
- PLIN2 (perilipin 2)
- PXMP2 (peroxisomal membrane protein 2)
- RGS2 (regulator of G protein signaling 2)
- RND3 (Rho family GTPase 3)
- RPP38 (ribonuclease P/MRP subunit p38)
- TENT5A (terminal nucleotidyltransferase 5A)
- TIPARP (TCDD inducible poly(ADP-ribose) polymerase)
- TSC22D2 (TSC22 domain family member 2)
- TXNRD1 (thioredoxin reductase 1)
- ZFP36 (ZFP36 zinc finger CCCH-type)

Decreased expression (49):
ALDH1A1, ANXA4, APOA1, ASNS, BEX4, CASP1, CCND1, CD74, CD9, CD93, CDH11, COX7A1, CRABP2, CSTA, CXCL5, CYTIP, DIPK1A, FBLN1, GJA1, HAT1, HLA-B, HLA-DRA, HSPA1A, ISYNA1, KRT5,
LAMB1, LAPTM4B, MFAP5, NT5DC2, PBX3, PDE4B, PDGFRA, PECAM1, PEG10, PLAT, PPP1R3C, PRKAR2B, PTGIS, RCAN2, RNASE1, ROBO1, S100A8, S100A9, SEPTIN2, SRC, TMEM45A, TPM4, TUBB6, VCAN
